CPC001 HA1E 6H-ag 592-10.0
Homo sapiens, Enrichr library LINCS L1000 Chem Pert

Set type: genes differentially expressed after treatment with a drug or compound
Resource: https://clue.io/

Up-regulated or higher (116):
DICER1, TCP11L1, TBC1D1, MAP2K2, NRP2, NRG1, CCR9, ESR1, PDE4DIP, RBM15B, ITSN2, NCR3, ALG12, ASRGL1, ITFG2, DNAH9, IFT122, ADCY2, NR2F6, RPA1, EZH2, KRIT1, DYNC2LI1, CCL25, PNLIPRP2,
NPEPL1, KRT31, AP3S2, MTHFD2, ING1, MAP4K5, NKAPD1, IGHM, GNG5, MEIS3P1, RTN3, WASHC3, ABCA4, PPP1R14B, PLP2, TJAP1, FAM149B1, PARD3, NPRL3, ST8SIA2, HSPH1, CCDC25, AKAP13, MVB12B, CRYGC,
MEAK7, MOCS2, REEP4, PAX4, ABCD3, ARG2, CYP2W1, BTBD2, ITGA4, KCNK5, PRNP, CBLL1, EID1, CCKBR, ITGB3, SMYD3, C2CD5, UBAP2L, CDH3, ERAL1, OAS2, TGM2, CRYGB, MNAT1, INF2,
AP2S1, RNH1, GUF1, AASS, CACNG5, PPCDC, APOE, TRIM13, NR4A3, C5, KRT85, ARSD, CACNG4, PPP1CA, CPD, LIMCH1, CEP76, PLCE1, PKP3, NCKAP1, KHDRBS1, IGF2R, DCAF11, ARHGAP19, RREB1,
SIRT3, ADH5, NBR1, AAMDC, TANK, ZNF821, VEGFA, HNF4G, LOXL2, MBNL2, GRN, TCF3, MTMR7, ALDH3A2, CDHR1, ZNF83

Down-regulated or lower (50):
ABCG1, ADA, AHSA1, AP1M2, AQP1, ASB1, ATXN7L1, BABAM2, CACNB1, CALCB, CCL5, CD86, CHIC2, CLEC7A, CNIH1, COL2A1, CPNE3, CRYZ, DAXX, DHRS2, DNAJB4, DSG2, EGFR, EHD1, ELMO1,
FMO2, FUBP1, GCAT, GFI1B, GM2A, GNG11, GPATCH8, HLF, HLTF, HROB, KEAP1, LSR, MYL9, NALF2, OPRM1, OXA1L, PLSCR1, PVR, RECK, RPN1, SPAG7, STAT5B, TMEM109, TP53BP2, UBE2J1
